Organism: Homo sapiens
Source: Harmonizome dataset CMAP Signatures of Differentially Expressed Genes for Small Molecules
Set type: small molecule perturbation
Association: gene-small molecule associations by differential expression of gene following small molecule perturbation
Measurement: gene expression by microarray

Increased expression (96):
PTGDR2 SOX5 SLC22A7 DCX CEP152 CEL RPL35A KIF1C BCAM TMT1A GART CD33 EDA LUM TLN2 SELE IL12B NUDC GPC3 EGR1 MT1G PROM1 FOXO4 CHRNG PMP2
SLC26A1 CACNG2 FAM149A ICA1 HAMP AFF2 PKNOX2 PLVAP REG1A PIP CLCA2 CCKBR KCNA6 FABP1 GJA8 DMP1 TRMT1 KIF21B GABRA2 GHRHR LMO3 CDH4 EYA3 APOB SEZ6L
HLA-DPA1 ZNF674 DMRT1 DNAI2 APOD SORCS3 NPHS2 DIAPH2-AS1 ERBB4 MNDA SEMA6A SSX3 CCK GLRA2 ADAM22 CES3 ADAM28 DSCAM ELN NRG1 SRSF7 GAB1 LRP1 DHX34 CFAP68
RRN3P1 BMP7 GADD45G DLGAP1 PLN PRMT2IP MMRN2 PHF24 ELOA2 ART1 SP100 ALDOB ACSBG1 LEP SYT11 EDN3 CADM3 CMA1 SLC26A4 MTRF1L IL26

Decreased expression (98):
ABCA3 ACE AKR1C4 APOC4 ARHGAP45 ARMC6 ARPIN BAG4 BCAS3 BEND5 BGLAP BTF3P11 CAMKMT CATSPERZ CDK3 CDKN2D CDT1 CHEK2 CLDN11 CLK3 CNIH3 CNNM4 CORT CPLANE1 CSRNP3
DNAJC28 EGF EML4 ERAP2 FBXW7 FRS3 FZD8 GCNT2 GDAP1 GMPR GTF2A1 GTF2I H1-3 H2AC13 HIRIP3 HOXA1 HOXA6 HSPA1L ID1 IFI35 INF2 KDM7A KLHL28 KRT75 KRT86
LRRC61 MAL MATN3 METTL16 METTL25B MRM1 MTA2 MTCP1 MYOZ3 NBEAL2 ONECUT2 P2RX4 PAK3 PAK6 PAX9 PECR PGAP6 PIGL PLCD1 PLCG2 PLD3 PLEKHO1 POMT2 PROX1 PRR7
PRSS12 RHOBTB2 RPL23AP32 S100A4 SETD1A SLC20A2 SLC9A3 SNAPC2 SPTBN2 TAB1 TCTN1 TEP1 THNSL1 TIMM17B TMEM177 TMEM209 TMEM242 TRAPPC6A TSPAN1 USP5 VPS33A ZNF137P ZNF391

Set: meptazinol-4188
